# ZC3HC1

Organism: Homo sapiens
Source: CM4AI KOLF21J CRISPRi Gene Perturbation Atlas, Harmonizome

Up-regulated genes (242):
A3GALT2 AAK1 ABCA8 ACCSL ACY3 ADAMTS5 ADAMTSL5 ADGRF5 AGAP2 ANXA8 APBB2 ARHGAP20 ASB11 ASB15 AVP B3GNT3 BRAP C20orf144 C2orf78 CAGE1 CAPN14 CARD9 CCL25 CCNB1 CCNE2
CCT8 CD274 CD6 CDH10 CELF3 CEMP1 CERKL CHAT CHPF2 CIMIP6 CLEC19A CLEC3A CMTM2 CNDP2 CPA5 CPLX4 CPNE8 CPSF7 CXCL14 CXCL2 CYS1 DGKD DMBX1 DMRT1 DNAH8
DNAJC18 DNAJC28 DRD5 DRICH1 EFCC1 EIF2S3B F2 F7 FAM151A FAM177B FBXL15 FBXL8 FCF1 FGF9 FIMP1 FMO2 FMO3 FNDC3A FNDC8 FOSB FOXE3 FOXN4 FOXO6 G6PD GAGE10
GALNTL5 GAS1 GFAP GJA3 GJA4 GML GMNC GOLGA6A GOLGA7B GOLGA8K GOLGA8R GPR142 GPR22 GPSM2 GRIFIN GRM1 GRXCR2 GTF2A1L GUCY2F H4C11 HACE1 HELT HIGD1C HPGDS IARS2
IFIT1B IFNL4 IL12RB1 IL36R IRF4 ITGB3 ITIH2 KCNJ10 KCNJ9 KDF1 KISS1 KLHL41 KLHL6 KLK4 KLK7 KYNU LAMP5 LCNL1 LENG1 LMCD1 LOC107986837 LRRC46 LRRC56 LRRD1 LRRIQ3
LURAP1 MAEL MAG MBOAT4 MEIKIN METAP1D MGAM2 MINAR2 MMP3 MOCOS MPL MR1 MRPL27 MRPL36 MT4 MTMR11 MTTP MYH14 MYOM2 NDP NLGN1 NLRC3 NLRP9 NT5C1A OIT3
OLIG3 OPRK1 OR2B6 OR56B2 OR6B1 OR6J1 OSBPL1A OSBPL9 OSGIN1 OTOP2 OVOL3 OXER1 PADI1 PARD3 PAX3 PCDHB11 PCDHGB4 PDE6D PDE7B PFDN4 PGBDF PHOSPHO1 PLA1A PLCD4 POLR3E
PPIB PRB4 PSD2 PSMD4 QDPR RAB25 RAP1GAP RASGRP4 RBM26 RD3 REM1 RHPN1 RIOX2 RNF148 RNF220 SCRT1 SCRT2 SELPLG SERINC4 SGF29 SIMC1 SLC15A4 SLC25A48 SLC26A6 SLC35D3
SLC6A12 SMPD3 SP5 SPATA45 SPINK4 SQOR STAC SYT6 TAF9B TEX12 TEX48 TEX53 THSD8 TM7SF2 TMEM121 TMEM139 TMEM52B TMEM86B TNFSF11 TNPO1 TOP6BL TRMT10C TRPC5OS TSPAN32 TTR
UBE2Q2 UBTD2 VAV1 VPS8 WDR12 WDR64 WEE2 WFDC13 ZFP92 ZG16B ZNF441 ZNF446 ZNF503 ZNF541 ZNF700 ZNF726 ZNF843
